Gene list: CPC006 RMUGS 6H-tg101348-11.1
Species: Homo sapiens
Database: Enrichr library LINCS L1000 Chem Pert
Set type: genes differentially expressed after treatment with a drug or compound
Resource: https://clue.io/

Up-regulated or higher (94):
- ABI2 (abl interactor 2)
- ACKR4 (atypical chemokine receptor 4)
- ADAM18 (ADAM metallopeptidase domain 18)
- AGXT (alanine--glyoxylate aminotransferase)
- AHCYL2 (adenosylhomocysteinase like 2)
- ALG12 (ALG12 alpha-1,6-mannosyltransferase)
- AMDHD2 (amidohydrolase domain containing 2)
- ANXA11 (annexin A11)
- APBB2 (amyloid beta precursor protein binding family B member 2)
- APOC4 (apolipoprotein C4)
- APOE (apolipoprotein E)
- APPBP2 (amyloid beta precursor protein binding protein 2)
- APRT (adenine phosphoribosyltransferase)
- ARHGAP28 (Rho GTPase activating protein 28)
- ARHGAP33 (Rho GTPase activating protein 33)
- ARHGAP35 (Rho GTPase activating protein 35)
- ASGR2 (asialoglycoprotein receptor 2)
- ASH1L (ASH1 like histone lysine methyltransferase)
- ATAD2 (ATPase family AAA domain containing 2)
- ATF4 (activating transcription factor 4)
- ATP6V0A2 (ATPase H+ transporting V0 subunit a2)
- AURKA (aurora kinase A)
- AZGP1 (alpha-2-glycoprotein 1, zinc-binding)
- B9D2 (B9 domain containing 2)
- BABAM2 (BRISC and BRCA1 A complex member 2)
- BAX (BCL2 associated X, apoptosis regulator)
- BRCA2 (BRCA2 DNA repair associated)
- BTF3 (basic transcription factor 3)
- C6orf62 (chromosome 6 open reading frame 62)
- CA12 (carbonic anhydrase 12)
- CCDC144A (coiled-coil domain containing 144A)
- CCL8 (C-C motif chemokine ligand 8)
- CCND2 (cyclin D2)
- CD6 (CD6 molecule)
- CD7 (CD7 molecule)
- CDK12 (cyclin dependent kinase 12)
- CEP135 (centrosomal protein 135)
- CNOT8 (CCR4-NOT transcription complex subunit 8)
- CPNE3 (copine 3)
- CPNE6 (copine 6)
- CTDP1 (CTD phosphatase 1)
- CTDSP1 (CTD small phosphatase 1)
- CYP2A7 (cytochrome P450 family 2 subfamily A member 7)
- DBH (dopamine beta-hydroxylase)
- DDX27 (DEAD-box helicase 27)
- DENR (density regulated re-initiation and release factor)
- DUSP4 (dual specificity phosphatase 4)
- EDEM3 (ER degradation enhancing alpha-mannosidase like protein 3)
- EEA1 (early endosome antigen 1)
- EN1 (engrailed homeobox 1)
- EPB41L1 (erythrocyte membrane protein band 4.1 like 1)
- EPOR (erythropoietin receptor)
- FAH (fumarylacetoacetate hydrolase)
- GABRA4 (gamma-aminobutyric acid type A receptor subunit alpha4)
- GCAT (glycine C-acetyltransferase)
- GLP2R (glucagon like peptide 2 receptor)
- GRN (granulin precursor)
- GULP1 (GULP PTB domain containing engulfment adaptor 1)
- HCG4B (HLA complex group 4B)
- HERC6 (HECT and RLD domain containing E3 ubiquitin protein ligase family member 6)
- HMOX2 (heme oxygenase 2)
- HNRNPA3 (heterogeneous nuclear ribonucleoprotein A3)
- HSPA13 (heat shock protein family A (Hsp70) member 13)
- ICAM3 (intercellular adhesion molecule 3)
- IGFBP1 (insulin like growth factor binding protein 1)
- IL22RA1 (interleukin 22 receptor subunit alpha 1)
- ITIH4 (inter-alpha-trypsin inhibitor heavy chain 4)
- JMJD7 (jumonji domain containing 7)
- KIF15 (kinesin family member 15)
- NFIB (nuclear factor I B)
- NIBAN1 (niban apoptosis regulator 1)
- NOS2 (nitric oxide synthase 2)
- NOTCH2 (notch receptor 2)
- NPRL3 (NPR3 like, GATOR1 complex subunit)
- NRF1 (nuclear respiratory factor 1)
- NSG2 (neuronal vesicle trafficking associated 2)
- P4HTM (prolyl 4-hydroxylase, transmembrane)
- PHC1 (polyhomeotic homolog 1)
- PLS1 (plastin 1)
- PNLIPRP2 (pancreatic lipase related protein 2 (gene/pseudogene))
- PPFIBP2 (PPFIB scaffold protein 2)
- PPIA (peptidylprolyl isomerase A)
- PTPN22 (protein tyrosine phosphatase non-receptor type 22)
- RASA1 (RAS p21 protein activator 1)
- SORBS3 (sorbin and SH3 domain containing 3)
- TAF1A (TATA-box binding protein associated factor, RNA polymerase I subunit A)
- TCF12 (transcription factor 12)
- TEDC2 (tubulin epsilon and delta complex 2)
- TMEM97 (transmembrane protein 97)
- UBQLN2 (ubiquilin 2)
- ZNF586 (zinc finger protein 586)
- ZNF821 (zinc finger protein 821)
- ZNF83 (zinc finger protein 83)
- ZNF91 (zinc finger protein 91)

Down-regulated or lower (52):
- PLSCR2 (phospholipid scramblase 2)
- NQO2 (N-ribosyldihydronicotinamide:quinone dehydrogenase 2)
- AGPAT3 (1-acylglycerol-3-phosphate O-acyltransferase 3)
- PCLAF (PCNA clamp associated factor)
- DTNA (dystrobrevin alpha)
- CALU (calumenin)
- BIN1 (bridging integrator 1)
- ZNF768 (zinc finger protein 768)
- CEP76 (centrosomal protein 76)
- CCHCR1 (coiled-coil alpha-helical rod protein 1)
- NOC2L (NOC2 like nucleolar associated transcriptional repressor)
- ADARB1 (adenosine deaminase RNA specific B1)
- BECN1 (beclin 1)
- TIMM9 (translocase of inner mitochondrial membrane 9)
- INVS (inversin)
- TSKU (tsukushi, small leucine rich proteoglycan)
- FFAR2 (free fatty acid receptor 2)
- DNAH17 (dynein axonemal heavy chain 17)
- CCDC106 (coiled-coil domain containing 106)
- ALX3 (ALX homeobox 3)
- IGF2R (insulin like growth factor 2 receptor)
- ARID4B (AT-rich interaction domain 4B)
- LMO4 (LIM domain only 4)
- GULP1 (GULP PTB domain containing engulfment adaptor 1)
- SLC29A1 (solute carrier family 29 member 1 (Augustine blood group))
- HHLA1 (HHLA1 neighbor of OC90)
- MTCL1 (microtubule crosslinking factor 1)
- FZR1 (fizzy and cell division cycle 20 related 1)
- ATP6V1E1 (ATPase H+ transporting V1 subunit E1)
- CARMIL1 (capping protein regulator and myosin 1 linker 1)
- TXNRD1 (thioredoxin reductase 1)
- ASB4 (ankyrin repeat and SOCS box containing 4)
- CRK (CRK proto-oncogene, adaptor protein)
- PTPRK (protein tyrosine phosphatase receptor type K)
- IGF1R (insulin like growth factor 1 receptor)
- IRS4 (insulin receptor substrate 4)
- ARHGAP12 (Rho GTPase activating protein 12)
- GNPDA1 (glucosamine-6-phosphate deaminase 1)
- CD63 (CD63 molecule)
- RPAP1 (RNA polymerase II associated protein 1)
- HAVCR1 (hepatitis A virus cellular receptor 1)
- NR3C1 (nuclear receptor subfamily 3 group C member 1)
- AP1M2 (adaptor related protein complex 1 subunit mu 2)
- ATRAID (all-trans retinoic acid induced differentiation factor)
- RUVBL1 (RuvB like AAA ATPase 1)
- SPINK2 (serine peptidase inhibitor Kazal type 2)
- KBTBD2 (kelch repeat and BTB domain containing 2)
- CRB1 (crumbs cell polarity complex component 1)
- HFE (homeostatic iron regulator)
- JADE2 (jade family PHD finger 2)
- CALY (calcyon neuron specific vesicular protein)
- CDK9 (cyclin dependent kinase 9)
